Silenced gene: ASNSD1
Species: Homo sapiens
Database: CM4AI KOLF21J CRISPRi Gene Perturbation Atlas, Harmonizome

Up-regulated genes (268):
ABCA9, ABCG5, ACVRL1, ADAM20, AGPS, AJM1, AKR1C2, ALDH16A1, ALDH8A1, AMDHD1, ANO3, APH1A, AQP4, ARHGAP40, ARL11, ARSH, ASB10, ASIC4, ATP10B, B3GNT8, BAAT, BCAR1, BDKRB1, BIN2, BMP8A,
BRINP2, BTBD16, BTN1A1, C1orf162, C1RL, C5AR1, C6orf58, C9orf40, CABP7, CACFD1, CARD6, CASS4, CBLIF, CBR4, CBX8, CCDC154, CD163L1, CD248, CD70, CD79B, CDK2, CEACAM21, CFHR3, CHCT1, CHEK1,
CHML, CHN1, CHORDC1, CHSY3, CIMAP1B, CIMIP2B, CLIP4, COX7B2, CPNE2, CSF1R, CTAGE15, CXCL1, CXCL2, CYP26B1, DEPP1, DES, DLX3, DLX4, DNMBP, DRC5, EGFLAM, EIF2S3B, ELFN1, EMC10, ERICH6B,
EXOC3L4, EXTL1, EXTL2, F5, FAM167B, FAM229A, FAM240C, FAM90A20, FETUB, FEZF2, FHDC1, FRMD7, FXYD2, GAB2, GFI1, GGPS1, GOLGA6L4, GPR22, GREB1L, GRIN3A, H3C8, HAS1, HCK, HLF, HRH4,
HSD3B7, HSPA1L, HSPB2, IL5, ILDR2, ILRUN, IRX3, ITGA2, ITGAM, ITIH2, ITM2A, KCNA5, KCNH3, KIAA0586, KIF6, KLHL1, KLK5, KLK6, KYNU, LCNL1, LDLRAD2, LGALS14, LKAAEAR1, LMO1, LMOD1,
LRRC28, LRRC71, LRRC74B, LRRK2, LTB, LTBP4, MAGIX, MAP3K12, MED13L, MEIS3, MEP1B, MEX3A, MIXL1, MOGAT3, MPIG6B, MPL, MRPL53, MSANTD1, MTERF3, MUSK, MYEOV, MYL10, MYO5C, NANOGP8, NAP1L5,
NAT14, NDUFS6, NELL1, NEU4, NHLRC3, NIM1K, NLN, NLRP3, NOL4, NUDT16, OLIG1, ONECUT1, OPHN1, OR10A6, OR10AG1, OR2B11, OTUD7B, P2RY2, PALM3, PCDHA13, PCSK2, PDCD1, PGD, PHF21A, PLA1A,
PLA2G10, POTEI, PPFIA2, PPP4R3B, PRDM1, PRM1, PRRT4, PRSS36, PRSS38, PTPN20, PTPN22, RAB31, RAB42, RASA4, RASSF6, RIT1, RNF148, RPL36, RSPO3, S100A14, S100A2, S1PR1, SAMD15, SAMD4B, SAPCD1,
SCN1B, SCNN1G, SELE, SETSIP, SHD, SHISA6, SHISA8, SHOC2, SLC17A6, SLC17A8, SLC22A16, SLC22A6, SLC31A2, SLC34A1, SLC44A4, SLC45A2, SLC46A2, SLC6A12, SLC7A2, SLCO1C1, SMCO2, SMPD3, SNTN, SOHLH1, SPDYE6,
SPINK9, SRPRA, SSTR1, STAB1, STARD6, STX11, SUPT5H, TACR2, TAF9B, TAS2R13, TBC1D28, TBX3, TEX36, TMC1, TMEM121, TMEM253, TMEM45B, TNR, TREML1, TRIM23, TRPC7, TRPM5, TTC16, TTC24, TTC36,
TTLL13, TTPA, TUBG1, TUFM, UCN, UGT2B7, VMO1, VWC2, WDR45, WNT16, ZBTB9, ZC2HC1B, ZFP92, ZNF101, ZNF217, ZNF534, ZNG1F, ZSCAN22
